Organism: Homo sapiens
Source: Harmonizome dataset LINCS L1000 CMAP Signatures of Differentially Expressed Genes for Small Molecules
Set type: small molecule perturbation
Association: gene-small molecule associations by differential expression of gene following small molecule perturbation
Measurement: gene expression by L1000 assay

Increased expression (76):
- ABCG2 (ATP binding cassette subfamily G member 2 (JR blood group))
- ALOX15B (arachidonate 15-lipoxygenase type B)
- APOC1 (apolipoprotein C1)
- ARG2 (arginase 2)
- ARID5B (AT-rich interaction domain 5B)
- CD40 (CD40 molecule)
- CDKN2A (cyclin dependent kinase inhibitor 2A)
- CLASRP (CLK4 associating serine/arginine rich protein)
- CLDN3 (claudin 3)
- CLPTM1 (CLPTM1 regulator of GABA type A receptor forward trafficking)
- COCH (cochlin)
- COL6A1 (collagen type VI alpha 1 chain)
- COL6A2 (collagen type VI alpha 2 chain)
- COL9A2 (collagen type IX alpha 2 chain)
- COLEC12 (collectin subfamily member 12)
- CRABP2 (cellular retinoic acid binding protein 2)
- DDIT4 (DNA damage inducible transcript 4)
- DEPP1 (DEPP autophagy regulator 1)
- DIPK1A (divergent protein kinase domain 1A)
- DLK1 (delta like non-canonical Notch ligand 1)
- EIF2S3 (eukaryotic translation initiation factor 2 subunit gamma)
- ELOVL5 (ELOVL fatty acid elongase 5)
- ENO1 (enolase 1)
- FCGBP (Fc gamma binding protein)
- FILIP1L (filamin A interacting protein 1 like)
- FN1 (fibronectin 1)
- GANAB (glucosidase II alpha subunit)
- GJA1 (gap junction protein alpha 1)
- GLRX (glutaredoxin)
- GSDME (gasdermin E)
- HLA-DMB (major histocompatibility complex, class II, DM beta)
- HLA-DQA1 (major histocompatibility complex, class II, DQ alpha 1)
- HOXB2 (homeobox B2)
- HSPA8 (heat shock protein family A (Hsp70) member 8)
- IER3 (immediate early response 3)
- IL32 (interleukin 32)
- KLK3 (kallikrein related peptidase 3)
- LEF1 (lymphoid enhancer binding factor 1)
- LMO3 (LIM domain only 3)
- LTB (lymphotoxin beta)
- LXN (latexin)
- MKNK1 (MAPK interacting serine/threonine kinase 1)
- MTSS1 (MTSS I-BAR domain containing 1)
- NEFH (neurofilament heavy chain)
- NEFL (neurofilament light chain)
- NELL2 (neural EGFL like 2)
- PBXIP1 (PBX homeobox interacting protein 1)
- PLA2G2A (phospholipase A2 group IIA)
- PLAU (plasminogen activator, urokinase)
- PRAME (PRAME nuclear receptor transcriptional regulator)
- PTGS1 (prostaglandin-endoperoxide synthase 1)
- PTX3 (pentraxin 3)
- RAPGEF5 (Rap guanine nucleotide exchange factor 5)
- RFX5 (regulatory factor X5)
- RGS10 (regulator of G protein signaling 10)
- RNF167 (ring finger protein 167)
- ROBO1 (roundabout guidance receptor 1)
- RTN1 (reticulon 1)
- SCGB1D2 (secretoglobin family 1D member 2)
- SCGB2A1 (secretoglobin family 2A member 1)
- SERPINA1 (serpin family A member 1)
- STEAP1 (STEAP family member 1)
- TBX3 (T-box transcription factor 3)
- TFPI2 (tissue factor pathway inhibitor 2)
- TGFBI (transforming growth factor beta induced)
- TM4SF1 (transmembrane 4 L six family member 1)
- TMEM158 (transmembrane protein 158)
- TMEM259 (transmembrane protein 259)
- TMSB15A (thymosin beta 15A)
- TNFAIP3 (TNF alpha induced protein 3)
- TPD52L1 (TPD52 like 1)
- TSC22D1 (TSC22 domain family member 1)
- VAV3 (vav guanine nucleotide exchange factor 3)
- WFDC2 (WAP four-disulfide core domain 2)
- XIST (X inactive specific transcript)
- ZNF589 (zinc finger protein 589)

Decreased expression (41):
PPAT, RRS1, RRP8, PLAC8, LMO2, GRWD1, ARPC5L, MSL2, CRISP3, S100A9, S100A7, NIP7, EREG, SPINK2, TCFL5, SCARB2, TBX2, S100A12, AHR, ACAT1, PSCA, MCUR1, DAPK1, DDX3Y, RRAGD,
1060P11.3, ITGBL1, ADH1B, DUSP3, MGLL, KLF4, MFAP5, RPS4Y1, GADD45B, PTPN1, CTSG, S100A8, PLPBP, WASHC4, ZCCHC14, TSC22D2

Gene list: BRD-K55116708_-666_MCF7_6.0_h_10.0_um
